induction of expression of nuclear LIM-only protein 4 (LMO4) GDS2788 mcf7:106
Homo sapiens, Enrichr library MCF7 Perturbations from GEO

Study: GDS2788
Set type: genes differentially expressed in MCF7 cells after a perturbation
Resource: http://www.ncbi.nlm.nih.gov/geo/

Up-regulated or higher (313):
ABHD17C, ABHD2, ACBD6, ACTG1, ADI1, AIDA, AIF1L, AK3, AKT1S1, ALYREF, AP1M1, AR, ARF3, ARL5A, ARMC10, ARRDC4, ASAP1, ATP5MK, BACE1, BANP, BOD1, BOK, BRAT1, BRI3BP, BRIP1,
BTBD6, C19orf48P, C21orf91, C2orf69, CAPN1, CAPNS1, CARD19, CARHSP1, CBX3, CCDC59, CCNQ, CDC42SE1, CDCA3, CDV3, CENPK, CFL1, CHCHD4, CHFR, CHML, CIAO2A, CMC1, CMSS1, CNBP, COA5, COLCA1,
COP1, COPS9, COTL1, COX4I1, CREB3L4, CRYZL1, CSDE1, CUEDC1, CYB561A3, DANCR, DDIAS, DHTKD1, DNAJB11, DOK7, DPY19L4, DYNC2I2, EBPL, EDN1, EEF2, EEF2K, EFTUD2, EGR1, EIF2S3, EIF4EBP2, ELAPOR1,
EMP2, ENAH, EPB41L4A-AS1, EPN3, ERGIC1, ERRFI1, EYA3, F11R, FAM174A, FAM217B, FAU, FBXL16, FGD3, FGD5-AS1, FNDC10, FOXA1, FOXRED1, FREM2, FRMD8, FUNDC2, FYTTD1, GAPDH, GDE1, GEMIN5, GNPNAT1,
GPHRB, GPR160, GTF2A1, GTF3A, GUK1, H2AJ, HACD2, HACD3, HAGHL, HIKESHI, HINT1, HIPK2, HMGB1, HNRNPUL2, HS6ST1, HSP90AB1, HSPA8, IL20, INAFM1, IP6K2, IRF2BPL, JTB, KAT7, KIFC2, KNSTRN,
LAMTOR1, LFNG, LINC00623, LINC00847, LMAN1, LOC100233156, LOC100506966, LOC727820, LOC93622, LRATD1, LRATD2, LRRC37A2, MAF1, MAL2, MANBAL, MARCKS, MAU2, METTL22, METTL23, METTL26, MIMS2, MKKS, MLXIP, MMGT1, MREG,
MRFAP1, MRI1, MRPL10, MRPL30, MRPL36, MRPL41, MRPS5, MRPS6, MT-ND4, MTDH, MTMR12, MYLK, MYPOP, NAA38, NAA50, NAV2-AS4, NAXE, NBPF11, NBPF15, NDUFB9, NECTIN1, NEDD1, NFIA, NIPAL2, NMD3,
NME7, NMRAL1, NOA1, NONO, NOP58, NORAD, NR2C2, NRM, NT5C3A, NUCKS1, NUDT19, NUDT21, ODF2, OSTC, PABIR2, PARD6B, PARK7, PCYOX1, PDPR, PDRG1, PDXK, PEDS1, PGP, PHACTR4, PHF13,
PIGS, PIGY, PILRB, PIM3, PLCD3, PLEKHF2, PMEPA1, POLR1D, PPIL3, PPP1CB, PPP1R3B, PREX1, PRICKLE2, PRLR, PRMT6, PROM2, PROSER3, PRR11, PTBP3, PTGFRN, RAB10, RAB27B, RAB3D, RFX1, RFX7,
RHOA, RMI2, RNPS1, RPL10A, RPL11, RPL14, RPL18, RPL22L1, RPL27, RPL28, RPL34, RPL7A, RPS25, RPS27A, RPUSD1, RPUSD4, RSL24D1, RTL6, RTN3, S100A16, SAPCD2, SCD, SCOC, SDHAF2, SERTAD1,
SFXN2, SGK3, SGPP1, SKA2, SLC16A6, SLC25A39, SLC26A2, SLC2A4RG, SLC35B2, SLC39A11, SLC66A3, SLC6A6, SMIM7, SNAPIN, SNHG1, SNHG16, SNHG19, SNHG6, SNHG8, SNX18, SNX3, SOCS4, SOWAHC, SOX2, SRP14,
SRSF9, STARD10, STARD7, STMN3, SULF2, SYT12, TCEAL3, TEAD1, TMEM106B, TMEM120A, TMEM14C, TMEM164, TMEM167A, TMEM205, TMEM50B, TOB1, TOMM5, TRIM25, TRIM45, TUSC1, TWSG1, TXNDC12, UBTD2, UCKL1, UHRF1,
VPS29, WDR54, WWC3, YIPF5, ZFAS1, ZKSCAN1, ZNF146, ZNF385A, ZNF581, ZNF664, ZNF703, ZWILCH, ZXDB

Down-regulated or lower (287):
MAP3K1, SRA1, RTF2, LURAP1L, CDT1, SBDS, ERBB3, CCDC83, DTX3L, STAT1, CPSF2, RPS7, PDPK1, EIF2A, SELENOS, SCYL2, TMPRSS2, MGST1, RHPN2, DNAJC1, CGN, PPM1D, CCDC127, FUNDC1, TATDN1,
ANAPC11, CEP20, RPL19, VPS25, DYNC1LI2, STUB1, ZNFX1, KIAA2013, FBLIM1, NRAS, KRT80, ACBD5, CMTR2, CCDC6, FUCA2, UBE2K, DAD1, COPZ1, CDS1, NPM1, TSTD1, SYTL5, NAA20, ATP6V0E1, SDF4,
VMA22, DSCR8, KBTBD4, BBX, RPS6KB1, H3P6, RPS10, YTHDF2, ZNF12, TMEM50A, TARDBP, SLC25A3, CHMP3, METTL2B, TMBIM4, TIMMDC1, IFIT2, NDUFAF2, LOC100507025, FARSB, EVL, EDC3, DEGS2, SORT1, LTAP1,
MPLKIP, MIX23, EMB, UBQLN1, NECAB1, USP54, GNA13, SMIM14, RPL24, SMIM26, MRPS9, QSOX1, GTF3C6, OAZ1, IK, RPF2, ELOB, PAFAH1B2, ZNF622, DSCAM, TMEM126A, GPR27, PNPT1, SLC7A2, FSAF1,
SLC38A2, CYTOR, DUSP18, UGCG, ENSA, GPBP1L1, PFDN6, RPL7L1, SEC62, TOMM6, PCGF6, EEIG2, SIKE1, NECTIN2, C18ORF21, KARS1, CCNK, DUSP23, NDUFB10, MYADM, ZC3H7A, ARF1, RPL35, ATP8B2, DSC2,
ROMO1, TBC1D23, CHURC1, PIP4K2A, TSLIG1, MB21D2, RPL4, SLC35A4, OGFRL1, SPPL2A, SACK1B, RGS22, EXOSC1, CGGBP1, ZBTB33, MRPL53, SMIM15, DCAF13, VIRMA, TM7SF3, MRPL27, NOB1, DUSP4, RBM22, MPZL3,
BIRC6, RERG, ETV3, MRPL37, GTF3C5, ACTB, ZSWIM6, UBE2Z, MAP3K20, ATP6V0B, MRPS22, MRPS15, C11orf58, RPL35A, ZG16B, SRP68, SIPA1L2, SMAP2, SCARB2, ELP2, PHF6, DAZAP1, WASF2, ISCA2, ESRP1,
SLC26A11, PDE4DIP, MRPS21, KITLG, AKTIP, PDK3, GET4, PSMG3, SMG1, CBX4, TMC4, DHX36, ATOSA, YWHAG, RPL12, SASH1, HNRNPM, TPRG1L, CIART, TYW3, KIAA1671, TADA1, NUCB2, GATA3-AS1, USP8,
DDX21, TIPRL, PPP1R35, RPS16, GPR108, RNF181, TMEM64, C8orf33, RBM8A, PDZD11, CABLES2, LYSMD2, RPRD2, TMEM150C, ATAD1, SPATA13, SF3B6, SNX6, SEC11C, GDI2, RPS11, DCAF6, COX14, MITF, GRB2,
CHMP4B, RPL6, GID8, CCSAP, IWS1, TRIM56, CWC27, EIF3D, PROSER2, UBE2T, C19orf33, TMEM179B, RNASEK, MYLIP, CCDC137, MYH14, SPIRE1, DTWD2, ZFAND2A, RCC2, RASD1, MRPL42, KRTCAP2, MRPL1, ZFYVE21,
DTNA, NFKBIZ, JKAMP, WASL, DHX40, TUBD1, GTF2IRD2, MRPL21, AMMECR1L, KBTBD2, BMPR1B, MORF4L1, SYTL2, EIF4G2, RPL21, REPS1, HACL1, OST4, ILF2, SETD7, RPS5, TBC1D7, MRPS18C, JPT1, NARS1,
DDX5, MED10, XRN2, KGD4, SUGT1, RNF149, KLK3, NSMCE2, COMMD1, USP32, MACC1, WAC
